Gene list: NODAL
Species: Homo sapiens
Database: Harmonizome dataset CM4AI KOLF21J CRISPRi Gene Perturbation Atlas
Description: nodal growth differentiation factor. The protein encoded by this gene is a member of the TGF-beta superfamily. Studies of the mouse counterpart suggested that this gene may be essential for mesoderm formation and subsequent organization of axial structures in early embryonic development. [provided by RefSeq, Jul 2008] (NCBI Entrez Gene Database, 4838)
Set type: gene perturbation
Association: gene-gene perturbation associations by differential expression of gene A following perturbation of gene B
Measurement: gene expression by RNA-seq

Increased expression (300):
PDE6C, AZGP1, PDZD9, EPB42, CSMD3, ESX1, SIGLEC7, SIGLEC6, RSPO3, SLC30A4, ADH1A, NUGGC, TAL2, MYOM3, TM4SF4, LYST, ZEB2, TXLNB, CLEC12A, LAX1, FAM167B, COLEC10, OR52H1, DUXB, IZUMO3,
LRRTM1, CELF3, PPBP, SCGB3A1, AKR1C2, ALPK2, KCNRG, REN, NMUR1, HIC1, SLC22A6, SPAG8, CYP4A22, EPHB3, STAP1, DNAH2, LHX6, PODN, DHRS9, TWIST1, PRG2, OIT3, GYS2, THSD1, C11orf87,
PTGFR, GMFB, RGPD3, TMEM89, SOWAHB, GMNC, NPIPA5, SPINK13, MMP28, PTGS2, PGBD4, TSHZ1, DCST2, OR9H1, GBP4, C3AR1, MCHR2, ROPN1B, PNLIPRP2, RHCG, BCAN, OR6F1, TMPRSS3, ADRB1, RDH8,
HTR3E, ZAR1L, GIPC3, NECTIN4, DNAI7, C3orf85, STRIT1, LRRC8C-DT, CPNE8-AS1, PRRT1B, CD8B2, SMIM45, H2AC19, CFAP276, UBE2L5, SEPTIN12, RTL5, DNAAF8, FRK, STARD6, CCR9, SMPDL3A, RAET1E, ARHGDIB, TAS2R9,
NRN1, HNF4A, PIGZ, GJA4, XPNPEP2, COL7A1, RNF17, CFAP74, LURAP1L, LBHD1, LRTM3, PTPRQ, GJD2, ARMS2, KLRF1, APOBEC4, GZMM, GDF15, ADGRG1, TLR1, GOLGA7B, NPIPB9, AXDND1, CCR6, TNFRSF17,
ZACN, PRH2, CTXN2, A3GALT2, EREG, UTS2R, KLK6, NIM1K, IGFBP7, CYP26B1, VSTM1, EFCAB3, LRRC32, IL12A, PDCD1, B4GALNT1, TSPAN32, PDCD1LG2, TPPP2, SLC40A1, TBPL2, CNTF, EDN1, MAP3K19, KLF1,
CAMK2A, AGXT2, CALHM1, FAM177B, TRIM55, C22orf42, LCN2, CCDC185, MUC17, CST4, PTPN22, TEX19, AQP4, HHLA2, CLRN2, SEC14L3, CYSLTR1, CCDC27, PRSS55, TGM3, IFNE, IFNK, CYP3A43, MB, PPP1R27,
PTCRA, CD86, GOLGA8K, PADI3, NLRP14, NLRP9, CFB, OR14A2, SEZ6L, IL37, IFITM10, PPP1R3A, CD80, CNR2, PCDH20, CD27, VTCN1, PRTN3, CTSF, FUT3, FADS6, CTSW, POU3F3, MT1M, FLRT3,
HPGDS, PCDHAC1, APOL6, PLA2G2A, NPAS4, TYR, MYLK2, LOC107985101, ARHGEF9, S1PR1, CHTF8, H3-3B, MSANTD7, ZMIZ1, RAPSN, PPFIA2, HEBP1, COL9A3, CHMP1A, ZNF516, LRP3, OR2B6, ADPRHL1, GAPDH, CHST15,
LIN9, HINT2, UBC, FAAP20, EVC2, FAM174A, ATP6V0B, DNAJB9, C19orf25, MIB1, ARPC1A, MIER2, AP1B1, TNFRSF11B, CDHR4, PCDH17, CYP4Z1, ZNF597, TMEM81, TNFAIP2, BCAS1, TTC29, GPRC5B, KRT18, SYT6,
TUBA1B, NTN4, MDGA1, INSIG1, TOX, SSC5D, SMAGP, SUV39H2, H3C10, GATAD1, PDHA1, KLHDC2, EIF4A1, UBOX5, CREB3L4, BMAL1, AMPD2, CTSB, ZNF322, POLD1, HSP90B1, CLDN3, PDPK1, SLC25A26, NFKB1,
CCDC85B, MRPL46, ZNF134, STXBP5, TM9SF4, PTGIS, KIAA1217, EPHA6, RPL36AL, CTNNBL1, COL4A2, BAALC, PKN3, RPL8, DDX51, AGMO, SHANK2, CELSR1, APELA, SHISAL2A, CRACDL, KCTD16, STAC3, RBIS, RPL36

Decreased expression (132):
- POSTN (periostin)
- TNFRSF19 (TNF receptor superfamily member 19)
- GNG8 (G protein subunit gamma 8)
- ACOT12 (acyl-CoA thioesterase 12)
- MAGIX (MAGI family member, X-linked)
- TTLL10 (tubulin tyrosine ligase like 10)
- RAD51AP2 (RAD51 associated protein 2)
- PKLR (pyruvate kinase L/R)
- FMO2 (flavin containing dimethylaniline monoxygenase 2)
- IL17C (interleukin 17C)
- NDRG1 (N-myc downstream regulated 1)
- C1orf146 (chromosome 1 open reading frame 146)
- GPR22 (G protein-coupled receptor 22)
- MEI1 (meiotic double-stranded break formation protein 1)
- MYO16 (myosin XVI)
- SMCO3 (single-pass membrane protein with coiled-coil domains 3)
- SLC26A4 (solute carrier family 26 member 4)
- ENPP6 (ectonucleotide pyrophosphatase/phosphodiesterase 6)
- FXYD3 (FXYD domain containing ion transport regulator 3)
- CD53 (CD53 molecule)
- GBA1 (glucosylceramidase beta 1)
- AGER (advanced glycosylation end-product specific receptor)
- FLACC1 (flagellum associated containing coiled-coil domains 1)
- TSPAN16 (tetraspanin 16)
- MAJIN (membrane anchored junction protein)
- OR4D1 (olfactory receptor family 4 subfamily D member 1)
- CHST5 (carbohydrate sulfotransferase 5)
- PNMA8C (PNMA family member 8C)
- EPHA10 (EPH receptor A10)
- ZC3H11C (zinc finger CCCH-type containing 11C)
- MYL11 (myosin light chain 11)
- NODAL (nodal growth differentiation factor)
- IFNLR1 (interferon lambda receptor 1)
- BBS1 (Bardet-Biedl syndrome 1)
- HHIP (hedgehog interacting protein)
- UTP11 (UTP11 small subunit processome component)
- EMILIN2 (elastin microfibril interfacer 2)
- ZFAND1 (zinc finger AN1-type containing 1)
- CYTL1 (cytokine like 1)
- ARL16 (ARF like GTPase 16)
- UBE2I (ubiquitin conjugating enzyme E2 I)
- TRMO (tRNA methyltransferase O)
- ANKLE2 (ankyrin repeat and LEM domain containing 2)
- ZSCAN20 (zinc finger and SCAN domain containing 20)
- DRC9 (dynein regulatory complex subunit 9)
- TMEM43 (transmembrane protein 43)
- TBCK (TBC1 domain containing kinase)
- SLC9A9 (solute carrier family 9 member A9)
- VPS13A (vacuolar protein sorting 13 homolog A)
- ZNF766 (zinc finger protein 766)
- EIPR1 (EARP complex and GARP complex interacting protein 1)
- MAML2 (mastermind like transcriptional coactivator 2)
- ERLEC1 (endoplasmic reticulum lectin 1)
- CASP7 (caspase 7)
- WNT3 (Wnt family member 3)
- LRRC19 (leucine rich repeat containing 19)
- REXO5 (RNA exonuclease 5)
- VPS35L (VPS35 endosomal protein sorting factor like)
- EHD4 (EH domain containing 4)
- TXNDC5 (thioredoxin domain containing 5)
- NSG1 (neuronal vesicle trafficking associated 1)
- DCDC1 (doublecortin domain containing 1)
- AP4E1 (adaptor related protein complex 4 subunit epsilon 1)
- MED18 (mediator complex subunit 18)
- HYI (hydroxypyruvate isomerase (putative))
- GRK7 (G protein-coupled receptor kinase 7)
- PCDH19 (protocadherin 19)
- ATP6V0A2 (ATPase H+ transporting V0 subunit a2)
- ADAM9 (ADAM metallopeptidase domain 9)
- BBS10 (Bardet-Biedl syndrome 10)
- MTCP1 (mature T cell proliferation 1)
- RASSF3 (Ras association domain family member 3)
- GRID1 (glutamate ionotropic receptor delta type subunit 1)
- C6orf52 (chromosome 6 open reading frame 52)
- RARB (retinoic acid receptor beta)
- GVQW3 (GVQW motif containing 3)
- DOCK1 (dedicator of cytokinesis 1)
- XRCC4 (X-ray repair cross complementing 4)
- MT1X (metallothionein 1X)
- FGF4 (fibroblast growth factor 4)
- INKA1 (inka box actin regulator 1)
- B4GALT6 (beta-1,4-galactosyltransferase 6)
- GALNT17 (polypeptide N-acetylgalactosaminyltransferase 17)
- LACTB2 (lactamase beta 2)
- HNRNPH1 (heterogeneous nuclear ribonucleoprotein H1)
- PGAP3 (post-GPI attachment to proteins phospholipase 3)
- ZYX (zyxin)
- WEE1 (WEE1 G2 checkpoint kinase)
- DOK1 (docking protein 1)
- BTBD1 (BTB domain containing 1)
- MMP24 (matrix metallopeptidase 24)
- ABCG1 (ATP binding cassette subfamily G member 1)
- AJAP1 (adherens junctions associated protein 1)
- RHOT1 (ras homolog family member T1)
- CYP2B6 (cytochrome P450 family 2 subfamily B member 6)
- SLC25A18 (solute carrier family 25 member 18)
- CLSTN3 (calsyntenin 3)
- HAVCR2 (hepatitis A virus cellular receptor 2)
- MAPK1IP1L (mitogen-activated protein kinase 1 interacting protein 1 like)
- MRM1 (mitochondrial rRNA methyltransferase 1)
- SPATA2 (spermatogenesis associated 2)
- RNF208 (ring finger protein 208)
- EIF4A3 (eukaryotic translation initiation factor 4A3)
- RBP5 (retinol binding protein 5)
- HSPBAP1 (HSPB1 associated protein 1)
- SMUG1 (single-strand-selective monofunctional uracil-DNA glycosylase 1)
- MED16 (mediator complex subunit 16)
- NUDCD2 (NudC domain containing 2)
- MEAK7 (MTOR associated protein MEAK7)
- PACS1 (phosphofurin acidic cluster sorting protein 1)
- SIRPA (signal regulatory protein alpha)
- SNX12 (sorting nexin 12)
- APOLD1 (apolipoprotein L domain containing 1)
- CALM2 (calmodulin 2)
- ZNF517 (zinc finger protein 517)
- TOMM5 (translocase of outer mitochondrial membrane 5)
- IDH1 (isocitrate dehydrogenase (NADP(+)) 1)
- UNC119B (unc-119 lipid binding chaperone B)
- AKT2 (AKT serine/threonine kinase 2)
- PCBP4 (poly(rC) binding protein 4)
- C2orf69 (chromosome 2 open reading frame 69)
- MMP23B (matrix metallopeptidase 23B)
- SLC35F4 (solute carrier family 35 member F4)
- CTDSP2 (CTD small phosphatase 2)
- METTL14 (methyltransferase 14, N6-adenosine-methyltransferase non-catalytic subunit)
- PDCD11 (programmed cell death 11)
- KHDRBS3 (KH RNA binding domain containing, signal transduction associated 3)
- GANC (glucosidase alpha, neutral C)
- WDR4 (WDR4 tRNA N7-guanosine methyltransferase non-catalytic subunit)
- MUC3A (mucin 3A, cell surface associated)
- ANAPC1 (anaphase promoting complex subunit 1)
- HNRNPA1L2 (heterogeneous nuclear ribonucleoprotein A1 like 2)
